Gene list: 3hr methimazole
Species: Rattus norvegicus
Database: Enrichr library TG GATES 2020
Set type: genes differentially expressed in rat or human cells and tissues after a compound
Resource: https://toxico.nibiohn.go.jp/english/

Genes (242):
Acer2, Akap11, Akr7a3, Alkbh1, Ankrd33b, Anks4b, Apol9a, Arl4a, Asf1a, Atad3a, Atp1b1, Baiap2l1, Baz1a, BCL2A1A, Bcl2l11, Btg2, C11h21orf91, C1h11orf24, C1h19orf48, Ca2, Ca3, Ccdc6, Cdkn1a, Cebpb, Chd1,
Chd7, Chdh, Cldn14, Coq10b, Cpt1a, Cryl1, Cxcl1, Cxcl10, Cxcl9, Cyfip2, Cyp26b1, Cyp7a1, Cyp8b1, Cyyr1, Dcaf13, Ddx21, Dimt1, Eef1akmt2, Eef1e1, Eif1a, Ell2, Enc1, Epb41, Eva1a, Fahd1,
Fam13a, Fam222a, Fbxo30, Fkbp5, Foxo1, Foxo3, Foxp1, Gadd45a, Gar1, Gclc, Gclm, Gemin4, Gjb2, Gnl3, Got1, Gpam, Gpatch4, Gpsm2, Gtf2h1, Gtpbp4, H6pd, Herpud1, Hes1, Hivep1, Hmgcr,
Hmox1, Homer1, Htatip2, Id4, Ier2, Ifrd1, Igtp, Il6r, Inhba, Insig1, Irs3, Irx1, Josd1, Junb, Kcnh1, Kif21a, Klf10, Klf11, Klf13, Klf9, Klhl21, Krt10, LOC100911534, LOC100912041, LOC100912151,
LOC102546992, Lpar6, Lpin1, Lrig1, Lysmd2, Lyst, Mab21l3, Mafg, Mat2a, Mbnl2, Meis1, Mfsd2a, Mgam, Mid1ip1, Mocos, Mphosph10, Mpzl2, Msl3l2, Mt2, Mybl1, Myc, Ndufaf4, Nedd9, Nfe2, Nfe2l2,
Nfkbiz, Nifk, Nip7, Nol8, Nolc1, Nop58, Nudt4, Oaf, Pak1ip1, Palmd, Parp16, Pcdh18, Pde4b, Pdk4, Pilra, Pla2g12a, Polr1b, Polr1e, Polr1f, Poteml2, Ppan, Ppara, Ppargc1a, Ppargc1b, Ppat,
Ppcs, Pprc1, Pptc7, Prkd3, Prpf39, Psat1, Ptpdc1, Pxmp4, Rab32, Rapgef4, Rb1, RBM12B1, Rdx, Rell1, Retreg1, Riok2, Riox1, Riox2, Rnf113a2, Rnf138, Rnf144b, Rpp38, Rrs1, Rsrp1, Rtn4rl1,
Sash1, Sdc4, Sds, Sh3bp5, Simc1, Slc16a6, Slc19a2, Slc1a4, Slc20a1, Slc25a15, Slc25a32, Slc25a33, Slc30a1, Slc34a2, Slc38a2, Spring1, Spsb1, Srsf4, Srsf5, Srxn1, Ssr1, St3gal6, Stard13, Stx2, Syncrip,
Tacc2, Taf4b, Tbc1d2, Tent5c, Tfap4, Tgfa, Tgfb3, Tgif1, Thoc5, Tifa, Timcc, Timm8a1, Tmem86a, Tnfaip2, Tnfrsf11b, Tnrc6a, Tppp, Trib3, Trmt61a, Tsku, Tsr1, Ttpal, Txnrd1, Ube2g2, Ubr4,
Ugt2b, Usp2, Wasf1, Wasl, Wdr3, Wdr43, Wdr89, Wdr91, Ythdf2, Zbtb1, Zbtb20, Zcchc24, Zeb2, Zfp189, Zfp568, Zfp639, Znrf3
